Organism: Mus musculus
Source: Enrichr library RNAseq Automatic GEO Signatures Mouse
Set type: genes differentially expressed between conditions of a GEO RNA-seq study

Up-regulated or higher (250):
Creb3l2, Nid1, Mmp2, Tpm4, Bicc1, Notch1, Gsn, Myl12a, Pcolce, F2r, Trp53inp1, Angptl2, Slc38a4, Cst3, Hspa1b, Nid2, Dtl, Fzd2, S100a6, Fbn2, Il17rd, Inppl1, Spcs3, Colec12, Scd1,
Emp1, Rpl19-ps11, Fgfbp3, Stil, S100a11, Rps27l, Ptprz1, Grb10, Col4a5, Man2b1, Ltbp3, Cotl1, Lman1, Lox, Fos, Notch3, Rcn1, Adgra3, Lrp10, Igfbp2, Loxl3, Aebp1, Adam17, Palld, Tmem98,
Col3a1, Laptm4a, Rarg, Gm12537, Zfp219, Lrig1, Golm1, Col6a1, Emilin1, Ezr, Mapk1ip1l, Cxcr4, Acsbg1, Aspn, Ckap2, Hmgn2-ps, Plagl1, Selenop, Paqr8, Poglut3, Slc12a4, Pam, Tgm2, Pmp22, Slit3,
Prelp, H3f3c, Ltbp4, Boc, Lama5, Adamts2, Fosb, Eif4ebp1, Cald1, Fkbp10, Egfr, Mrc2, Susd6, Slc25a1, Ddr1, Col5a1, Col6a3, Adgra2, Ass1, Phlda3, Gm9385, Ccn2, Timp3, mt-Nd3, Smap1,
Creb3l1, Gpc4, Rps2-ps13, Tmem165, Fkbp14, Ccnd2, Sem1, Tnc, Hspa1a, F11r, Gstm1, Col8a2, Fgfr2, Tln1, Cd276, Pdgfrb, Sdc2, Itgb1, Dlk1, Iqgap3, Tmem198b, Thbs2, Itgav, Pcdh18, Fgfr3,
Srf, Slc6a11, Tagln, Fzd7, Rnaset2b, Arsb, Cyp1b1, Ephx1, Slc39a12, Adgrg1, Txndc5, Cyb5r3, Gpc3, Nrp1, Efnb1, Ptk7, Pmaip1, Septin9, Axl, Tns1, Ogn, Grn, Ryk, Rbp1, Sinhcaf,
Cdkn1c, GM20721, Itm2c, Tvp23b, Dll1, Gask1b, Pltp, Olig1, Psrc1, Wls, Piezo1, Serpine2, Adam9, Lgals1, Crtap, Mesd, Btg2, Sulf1, Prss23, Serpinh1, Plat, Etv5, Dnal1, Ccnd3, Fn1,
Hspg2, Shc1, Npas4, Loxl2, Mex3a, Dhrs3, Atp1a2, Anxa2, Dock6, Fam234a, Spaca6, Ddr2, Srebf1, Lsm8, Leprot, Cers2, Notch2, Ywhaq-ps3, Crb2, Col12a1, Emc10, Tpp1, Sdc1, Nes, Ifitm2,
Plscr3, Cp, Lhfpl2, Islr, Thbs1, Ccnd1, Scarf2, Rpl9-ps6, Mest, Epdr1, Postn, Lama4, Ube2r2, Sfrp1, Col1a1, Bicd2, Rhbdf1, Plekha3, Lrp5, Fgfr1, Tead2, Gm29216, Cnpy2, Tmem258, Amotl1,
Fap, Cldn1, Fgfrl1, Col18a1, Fbn1, Rab3d, Cflar, Pcdhgc3, Itga5, Lzts2, Jam2, Cd151, Gxylt2, Arpc1b, Tns3, Fstl1, Cast, Rai14, Itpkb, Smoc2, Tead1, Col6a2, Lypla1, Bcan, Lamb2

Down-regulated or lower (250):
Urgcp, Zfp398, Gcc2, Ggps1, Nkrf, Mbd5, Sv2c, Rere, Ambra1, Dscam, Dynlt1-ps1, Rev1, Pik3cb, Dcun1d4, Tnr, Akap11, Nfil3, Zfp81, Akap5, Oprl1, Zfp267, Camta1, Grin2b, Epb41l3, Kif26b,
Tanc2, Arhgap20, Asxl3, Rlf, Zfp407, Tbc1d30, Mphosph8, Lss, Sall2, Zbtb11, Obi1, Ankrd12, Smc3, Prickle1, Dip2c, Zfp780b, Tenm4, Ccser1, Trim2, Mn1, Coil, Unc80, Ptprr, Gpr139, Fbxo21,
Epc1, Nav3, Trim23, Fam13b, Smg8, Prmt9, Terf2ip, Osbpl6, Supt6, Zc3h4, Dyrk3, Grid2, Gpc5, Zfp619, D430041D05Rik, Ncoa2, Sema3a, Grin3a, Zfp60, Ythdf2, Rims2, Ccdc88a, Zfp433, Fastkd3, Rab11fip5,
Ranbp6, Tab3, Vcpip1, Slx4, Camsap2, Vamp1, Tnik, Csrnp3, Rgs6, Setx, Camk1d, Zfp248, Zfp703, Gm13414, Stxbp5, Scn1a, Lynx1, Relch, Kcnh7, Mtmr4, Crebbp, Pcdh15, Grpel2, Zmym2, Zfp84,
B3galt1, Dop1a, Arid1b, Zrsr2-ps1, Cnot4, Pcdh7, Heatr5b, Zfp87, Zhx3, Dennd5b, Zfp770, Afdn, Cacna1b, Zfp869, Pum1, Zfp292, Apbb2, Cbfa2t2, Cacna2d3, Map1a, Lrrtm4, Gm6104, Srrm4, Synm, Dab1,
Pcdh9, Nop2, Csrnp2, Rps27a-ps2, Mtpap, Ythdc2, Zmym4, Morc2a, Alk, Nap1l2, Trit1, Ttbk2, Scn8a, Epc2, Setdb1, Rps6ka5, Cstf2t, Myt1l, Fam120b, Myo16, Ccdc186, Nbea, Gprin1, Trim9, Rassf4,
Ank3, Stxbp5l, Ep400, Zfp941, Enox1, Otop1, Zfp287, Fbxo34, Arhgap39, Ncoa1, Zfp763, Zfp12, Myrip, Magi3, Myo9a, Fhod3, Ggnbp2, Sh2d3c, Siah1a, Zfp606, Neu3, Zfp788, Zfp354c, Zfp804a, Herpud1,
Glra3, Gpr22, Zfp574, Dmxl2, Aff3, Polr3g, A430033K04Rik, Cplane1, Zfp426, Mkln1, Gpr61, Foxj3, Zfp644, Ctr9, Zfp638, Kcnb2, Zfp202, Trim33, Hecw2, Rabep1, Vash2, Rab30, Amer1, Garem1, Arrdc2,
Cand1, Ano4, Mast4, Rev3l, Syt2, Exoc6, Zfp318, Zgpat, St7, Phc3, Tenm2, Zfp420, Agfg2, Scaf8, BC005561, Setd2, Trim62, Pcnx2, Pcm1, Gm20474, Ncoa5, Ddx24, Hcn4, Usp1, Mettl16,
Adnp, Champ1, Fbxo28, Zfp711, Jakmip2, Unc5d, Zfp157, Chd8, AW554918, Sap130, Ssh2, Lmbrd2, Arhgap32, Tmem132d, Ado, Erc1, Pclo, Klhl11, Zfp959, Fbxo42, Dyrk1a, Marchf1, Hexim1, Gpr137c, Cdc27

Set: Distal Elements Neurogenesis Neuroplasticity GSE65713 1
Study: GSE65713
